# LJP009 HA1E 24H-XMD-1499-10

Organism: Homo sapiens
Source: Enrichr library LINCS L1000 Chem Pert
Set type: genes differentially expressed after treatment with a drug or compound
Resource: https://clue.io/

Up-regulated or higher (66):
- ACAT2 (acetyl-CoA acetyltransferase 2)
- ASNS (asparagine synthetase (glutamine-hydrolyzing))
- BAD (BCL2 associated agonist of cell death)
- BEX1 (brain expressed X-linked 1)
- BST2 (bone marrow stromal cell antigen 2)
- CDKN1A (cyclin dependent kinase inhibitor 1A)
- CLU (clusterin)
- CRISP3 (cysteine rich secretory protein 3)
- CYP51A1 (cytochrome P450 family 51 subfamily A member 1)
- DDX3Y (DEAD-box helicase 3 Y-linked)
- DHCR24 (24-dehydrocholesterol reductase)
- DHCR7 (7-dehydrocholesterol reductase)
- DNAJC12 (DnaJ heat shock protein family (Hsp40) member C12)
- EIF1AY (eukaryotic translation initiation factor 1A Y-linked)
- EIF2AK2 (eukaryotic translation initiation factor 2 alpha kinase 2)
- ELOVL6 (ELOVL fatty acid elongase 6)
- FADS1 (fatty acid desaturase 1)
- FADS2 (fatty acid desaturase 2)
- FDFT1 (farnesyl-diphosphate farnesyltransferase 1)
- FDPS (farnesyl diphosphate synthase)
- HBB (hemoglobin subunit beta)
- HERPUD1 (homocysteine inducible ER protein with ubiquitin like domain 1)
- HMGCR (3-hydroxy-3-methylglutaryl-CoA reductase)
- HMGCS1 (3-hydroxy-3-methylglutaryl-CoA synthase 1)
- IARS1 (isoleucyl-tRNA synthetase 1)
- IDH1 (isocitrate dehydrogenase (NADP(+)) 1)
- IDI1 (isopentenyl-diphosphate delta isomerase 1)
- IFI6 (interferon alpha inducible protein 6)
- IFIT1 (interferon induced protein with tetratricopeptide repeats 1)
- INSIG1 (insulin induced gene 1)
- ISG15 (ISG15 ubiquitin like modifier)
- KDM5D (lysine demethylase 5D)
- LAMP2 (lysosome associated membrane protein 2)
- LDLR (low density lipoprotein receptor)
- MAGED1 (MAGE family member D1)
- MAGED2 (MAGE family member D2)
- MBOAT7 (membrane bound acylglycerophosphatidylinositol O-acyltransferase MBOAT7)
- MMP7 (matrix metallopeptidase 7)
- MSMO1 (methylsterol monooxygenase 1)
- NEFL (neurofilament light chain)
- NEFM (neurofilament medium chain)
- NPY (neuropeptide Y)
- NSDHL (NAD(P) dependent 3-beta-hydroxysteroid dehydrogenase NSDHL)
- NUPR1 (nuclear protein 1, transcriptional regulator)
- OAS1 (2'-5'-oligoadenylate synthetase 1)
- OLFM1 (olfactomedin 1)
- PGD (phosphogluconate dehydrogenase)
- PHGDH (phosphoglycerate dehydrogenase)
- PYCR1 (pyrroline-5-carboxylate reductase 1)
- RPL37A (ribosomal protein L37a)
- RPS11 (ribosomal protein S11)
- SCD (stearoyl-CoA desaturase)
- SERP1 (stress associated endoplasmic reticulum protein 1)
- SERPINA3 (serpin family A member 3)
- SLC7A11 (solute carrier family 7 member 11)
- SNAP25 (synaptosome associated protein 25)
- SQLE (squalene epoxidase)
- SQSTM1 (sequestosome 1)
- SSR4 (signal sequence receptor subunit 4)
- STAT1 (signal transducer and activator of transcription 1)
- SYT1 (synaptotagmin 1)
- TCIM (transcriptional and immune response regulator)
- TMEM45A (transmembrane protein 45A)
- TRIM22 (tripartite motif containing 22)
- TTC3 (tetratricopeptide repeat domain 3)
- VSNL1 (visinin like 1)

Down-regulated or lower (44):
RAI14 ALDH1A3 EPHB2 PTGER4 F13A1 EPHA3 KLF9 REG3A GBP2 MAGEA12 CCL4 CADM1 TAGLN2 EFEMP1 PLA2G2A TSPAN4 SEMA3C PDGFRA BNIP3 XIST S100A10 KLF4 CLEC2B FGL2 CCDC86
MXRA5 AHR CRELD2 CD209 MCTP1 CD38 NMU TFAP2C MAGEA3 MCAM DPYD FCGBP S100A8 TENT4A HLA-DPA1 ADAMDEC1 HLA-DQA1 TPBG CXCL9
